Sivelestat (sodium tetrahydrate)_RKO
Homo sapiens, Harmonizome dataset Tahoe Therapeutics Tahoe 100M Perturbation Atlas

Sivelestat (sodium tetrahydrate) perturbation in RKO cell line (Tahoe Therapeutics)

Set type: drug perturbation
Association: gene-drug perturbation associations by differential expression of gene following drug perturbation
Measurement: gene expression by RNA-seq

Increased expression (100):
DLC1, ZNF438, SEMA3A, FRMD6, RAD51B, IMMP2L, NAV3, FLNB, PBX3, BNC2, HMGA2, LPP, TTR, ARHGAP22, NAV2, MAPKAP1, STAT1, FRMD4A, FHIT, SMYD3, IFI16, LRBA, MMAB, IQCJ-SCHIP1, EIF4G3,
ALCAM, TCF12, DGKI, SUPT3H, EIF2AK2, EXOC4, MTAP, ASAP1, ASPH, ARHGEF28, NABP1, SAMD12, LRMDA, DENND1A, SLC38A2, SP100, GPHN, MACF1, ANTXR2, HDAC9, PHC2, TBC1D5, GALNT18, EXT1, AGAP1,
ANK2, SIPA1L1, TAS2R14, RAB3IP, CUX1, FNDC3B, SPIDR, RIGI, AKAP9, PTPRG, TRIO, FAF1, PHLDA1, BABAM2, KRR1, ZC3HAV1, WWOX, NSMCE2, PPP1R9A, VPS13B, GBE1, AGO2, ZBTB20, RBPJ, CMSS1,
EFNB2, ARID1B, DDAH1, CRACD, ADAMTS6, PHF14, DIAPH2, ITPR1, CDK6, CCDC91, SMURF2, PNPT1, STARD13, TRAPPC9, DDX60L, PCNX4, CAMKMT, UGGT2, CAST, ITPR2, TBL1XR1, RERE, SCMH1, HNRNPD, PARP14

Decreased expression (100):
ACTG1, UBC, HSPA5, GAPDH, ITGB1, RPS27A, EEF2, JUN, STC1, RPL23, SET, RPL8, HSP90AB1, SERPINE1, RAD21, RPLP1, RPL12, RPL37A, EIF4A1, RPS6, PRRC2C, TXNRD1, RPL7A, RPS8, RPL7,
TMSB10, RHOA, LAMB3, MT2A, OGA, RPS12, ARL6IP1, RLF, RTN4, EIF1, CREB5, RPLP2, RPS19, RPL30, MYL12A, NIPBL, TIMP1, RBM25, POTEF, RPS21, UBR5, LOC112694756, RPL28, USP3, S100A6,
RPS13, TPT1, BHLHE40, GARS1, NUP58, AHNAK, YTHDC1, RPL5, TOP1, MYL6, TPD52, SPAG9, SF3B2, RPS27, WDR45B, RPL17-C18orf32, RPL9, CD44, RPS3, RPS29, KDM3A, S100A2, RPL32, PHIP, PNISR,
UPP1, ZFAND3, TPM4, KDM2A, RPL26, PTMA, FTL, NPM1, KMT2C, KIF5B, MYL12B, MAP1LC3B, JMJD1C, GOLGA4, TAF1D, PPFIA1, ADAM9, ERC2, HMGB2, S100A9, SEPTIN7, RNF145, RNMT, TNFRSF10D, RPS15
